Organism: Homo sapiens
Source: Enrichr library L1000 Kinase and GPCR Perturbations
Set type: genes differentially expressed after knockdown, knockout, mutation or overexpression of the named gene
Resource: https://clue.io/

Up-regulated or higher (300):
ACOT11, ADAM30, ADAMTS12, ADCY1, ADCYAP1R1, ADGRE3, AGAP2, ALX4, AMELY, AMH, ANKRA2, ANKRD53, AOC4P, APOBR, ARHGAP1, ART1, ASIC4, ASPHD1, ATF7, ATXN2L, AVP, AVPR1A, AVPR1B, AVPR2, B3GALT1,
B4GALT7, B9D1, BBS9, BET1L, BFSP2, BMP8A, BOK, BRME1, BTN2A3P, BUB1B, C22orf46P, C5AR2, CADM4, CASP2, CBFA2T2, CCDC106, CCPG1, CCT5, CD101, CDH20, CEACAM4, CELF1, CELF3, CEP104, CFAP410,
CHPF2, CHRNA4, CHRNA6, CLUL1, CNGB1, CNR2, CNTNAP3B, CPLANE2, CRHR2, CTIF, CUL7, DELE1, DELEC1, DMPK, DMWD, DNAAF8, DNASE2, DOC2B, DRD2, DRD3, DYRK1B, EFR3B, EIF4A2, EPM2A, ERC1,
ERC2-IT1, ETHE1, FAM3A, FAM76A, FBXL6, FBXO38, FBXW10B, FBXW4, FCGR1A, FLJ11292, FOXC2, FOXL1, FSHB, GABRG3, GBF1, GBX1, GLP2R, GOLGB1, GON4L, GPR12, GPR137, GPR31, GPR68, GSTM4, GTF2F1,
GTPBP10, H2AC15, H6PD, HCFC1, HCRTR1, HCRTR2, HECW1, HEXA, HEXA-AS1, HHIPL2, HIF1A, HOOK2, HOXD9, HPS1, HTR4, ID2, IDUA, IER3IP1, IGH, IGLV6-57, IL9R, INPP5K, INSRR, IQCE, IQCK,
JAK3, KCND3, KCNJ5, KCNQ4, KLHL35, KPNA5, LBX1, LFNG, LINC00588, LMF1, LOC100294145, LOC729164, LRRC14, LRRC3, LY6G6E, MAP2K5, MAP2K7, MARK4, MC3R, MED25, MEF2D, MEGF8, METTL25B, MGAT3, MGC2752,
MIA3, MR1, MSH3, MSI1, MTOR, MUS81, MYO15A, MYT1, NAGLU, NDUFAF5, NENF, NFYA, NHLH2, NIPAL3, NOS1, NOVA2, NPBWR2, NPTX2, NPY4R, NPY6RP, NR5A1, OGFOD3, OR12D2, OR5I1, OR7A10,
OR7E24, ORAI2, OS9, OSBPL7, P2RX6, PAOX, PBXIP1, PCDHA5, PCDHGB5, PCDHGB6, PDGFB, PDXDC1, PEX16, PIK3R2, PILRA, PKD1, PKDREJ, POFUT2, POMC, PPARA, PPIL6, PPP4R4, PRDM9, PRLH, PRR34,
PSG7, PTGS2, QPCTL, RAB40A, RAD17, RAP1GAP, RARS2, RECQL5, RGS12, RGS6, RHPN1-AS1, RNF17, RPL7, RPS23, RREB1, RUSF1, RXRB, S100A6, SCIN, SEMA3D, SERPINA1, SETDB1, SHANK1, SHARPIN, SLC12A3,
SLC12A4, SLC12A6, SLC12A9, SLC22A14, SLC24A1, SLC25A30, SLC2A4, SLC30A5, SLC35E1, SLC49A3, SLC5A2, SMAD6, SP2, SPACA1, SPATA31F2P, SPI1, SPIN2A, SPSB3, SRCAP, SSTR5, STAT2, SUGP1, SYDE1, TAAR5, TACR1,
TACR2, TAF1, TAF1C, TAPBP, TBC1D29P, TBX1, TBX5, TBX6, TCF20, TCF3, TCL6, TECTA, TEF, TEP1, TEX13A, TMEM161A, TMEM94, TNK2, TNR, TP63, TPT1, TRAPPC6A, TRPC2, TRPC5, TSHB,
TSSK2, TULP2, UNC50, USB1, USP22, VIM, VN1R1, WDTC1, WNT2B, WRNIP1, WSCD2, ZBP1, ZBTB22, ZC3H7B, ZFHX2, ZFTRAF1, ZIC4, ZMYM6, ZNF250, ZNF358, ZNF444, ZNF446, ZNF609, ZNF688, ZNF696

Down-regulated or lower (300):
ABCG4, ABHD5, ABRAXAS2, ACOT8, ACOT9, ACSM1, ADAM17, AIMP1, AKAP6, ANGPT4, ANXA2, APOL5, ARF4, ARHGAP11A, ARHGEF12, ARIH2, ARMC8, ARNT2, ARR3, ASMT, ATAD5, ATP2B3, ATXN3, ATXN8OS, AURKA,
BLMH, BLTP1, BLTP3B, BRS3, C8B, CAMK4, CAMSAP1, CCL16, CCNT2, CD28, CD5L, CD8B, CDC20, CDC7, CDK16, CDKN1C, CENPO, CEP72, CFAP45, CFAP74, CHRD, CINP, CLASP2, CLCN5, CLTA,
COIL, COL19A1, COPS2, COTL1, CPNE6, CRISP1, CST8, CSTF1, CTCF, CTNNA3, CUL2, CUL3, DDX28, DDX47, DGCR5, DHX15, DNM1, DNM1L, DRG1, DTNB, DUS2, DUSP12, DUX4L8, EDRF1, EEF1AKMT2,
ELOVL6, EPS15, ERCC6L, EXOG, EXOSC2, EXOSC9, EYA3, FAH, FAM224A, FAM66D, FASTKD2, FBXO22, FDPS, FEV, FEZ2, FJX1, FNTA, FOSL1, FOXN1, FRMD1, FUBP1, FXYD7, G3BP2, GAPVD1, GATB,
GEMIN7, GEMIN8, GIPR, GLMN, GLRA1, GLRA2, GLRX3, GNG3, GPX5, GRSF1, GTF3C5, HAND2, HNRNPA3P1, HOXA2, HSD3B1, IFNA21, IL12A, IRGC, KCND1, KDM4D, KIAA0087, KIF2A, KIR3DX1, KLF12, KLHL29,
KMT2A, KNL1, KPNA1, KRT35, KRT38, KRT8P12, KRTAP1-3, LAG3, LDHB, LINC01587, LINC01711, LOC79999, LRRC40, LY6G5C, MAGEB4, MAP2K4, MAPK8IP1, MARCHF7, MAS1, MAT2A, MBL1P, MCF2, MED6, MEPE, METAP2,
MIA2, MLL4, MPHOSPH6, MPL, MRPL52, MRPS11, MTNR1B, MVK, NAV3, NCBP1, NCKIPSD, NDUFA9, NFATC1, NFX1, NIN, NME1, NOC2L, NOL10, NR2C2, NRF1, NSD3, NUP54, NUP88, OPRM1, OR10C1,
OR11A1, OR1A1, OR7A17, OXA1L, OXCT2, P2RX2, PARPBP, PAXBP1, PBRM1, PCIF1, PCNA, PDS5A, PFDN1, PGRMC1, PHF24, PIGC, PIK3R4, PITPNA, PLA2G4A, PLD2, PLK4, POLR2D, PPP1R2C, PPP2R1B, PPP2R3C,
PRDX6, PREX2, PRKAA2, PRKAR2A, PRKG2, PRKN, PSMB6, PSMC1, PSMD5, PTPRJ, QRICH1, RAD54B, RASGRF1, RBM12, REST, RFC1, RFX3, RGSL1, RIF1, RMND5A, RNF8, ROS1, RPGR, RPL41, RPL7A,
RPLP0, RPS10, RPS18, RPS24, RPS6, RRP7A, SAP130, SBNO1, SCN10A, SENP3, SFRP5, SKA1, SLC16A5, SLC17A2, SLC30A3, SLC6A20, SLC9A3, SMAD4, SMAD9, SMIM8, SNAP91, SNRPA1, SNW1, SNX29P2, SNX6,
SPINT3, STAMBPL1, STMN3, SUPT16H, SUPT20H, SUV39H2, SUZ12, SZRD1, TBL1Y, TCP1, TEKT2, TESPA1, TEX10, THOC5, THTPA, TLE1, TMOD2, TNFSF11, TNNI3K, TNPO3, TPSD1, TRAF2, TRMO, TRPC3, TSBP1,
TSR1, TTC4, TTLL5, TUBA4B, TUBA8, TXK, TYRO3, UBA3, UBE3A, UCHL5, UCP3, USP19, USP21, VPS53, VWA7, WAPL, WDR59, ZCCHC4, ZMIZ1, ZNF143, ZNF24, ZNF335, ZNF614, ZPR1, ZSWIM1

Set: ERBB3 knockdown 96h A375
